# ZNF750 KD HUMAN GSE38039 CREEDSID GENE 2704 UP

Organism: Homo sapiens
Source: ChEA3 benchmark signatures
Content: genes that go up after a single transcription factor is knocked out, knocked down or overexpressed (GEO study)

Genes (262):
FCGR3A, SLC16A7, CARD17P, CSTA, CALML5, SLC28A3, SLC9A4, DEPTOR, KLK14, ABCA1, SLC24A3, CXCR2, DAPL1, RAET1E, NPL, DSC1, TGM5, VLDLR, CLTB, CCDC69, SSBP2, MEIS1, NTS, KRT77, TMPRSS13,
CREBRF, ANKRD35, PPP2R2C, FAM3D, ABCA12, HRNR, S100A7, ADGRL2, CCDC126, SNORD116-8, NLRP10, PPFIBP2, ATP6V0A4, KRT2, SPTSSB, SERPINB3, MAL, THEM5, FLRT3, S100A4, SPRR2E, SERPINB4, ARL15, TMEM45A, KLF8,
B3GALT5, CWH43, CASP14, TMPRSS11E, CALHM5, DLX5, CERS3, SERPINB12, ERV3-1, S100A8, ZC3H6, ZNF204P, TM4SF19, SMPDL3A, SLC39A2, KRT10, TENT5B, LCE3D, SCEL, BNIPL, FAM25C, SWT1, CALB1, CYP2C18, CYLD,
SFTPD, SPRR1B, MFAP3L, KLK12, CLK4, ACE2, ARAP2, KRT76, ARRDC4, MANSC1, ALDH3B2, CDKN2B, CRYAB, CD86, LYST, CEACAM7, GSTA4, PGLYRP4, SLC10A6, ZNF81, RAI14, RNF217, FBXO32, ARHGAP29, GJB2,
PLBD1, CLCA2, ST6GALNAC1, COLCA1, GPNMB, MIR3074, BBOX1, DMKN, KRT3, MYCBP2, BCAS1, H4C8, TMPRSS11D, ALDH2, CYP4B1, CRNN, UPK2, CHL1, CYP3A5, DGAT2, AKR1C3, NOD2, RUFY3, ARL5A, PUS10,
ANG, SYTL5, PMFBP1, ALOX12B, CILP, S100A12, VAMP4, S100A9, TENM2, MIR22, CAPNS2, GCOM1, ELOVL4, SEMA6D, NAMPT, PGLYRP3, ARRDC3, KRT1, GJB6, WFDC5, BICDL1, CYRIA, OGFRL1, FABP4, RNASEL,
TMPRSS11F, MID2, DIO2, GGH, MIR23B, COBLL1, IL20RA, BDKRB1, ATP10B, CES1, PDZK1IP1, ATP13A4, MSMB, SLC15A1, RASSF9, FETUB, SPRR3, S100A7A, DSG1, MX2, GLTP, FLVCR2, GRHL1, ZNF823, APOBEC3A_B,
SLC5A1, KRT16, OLFM4, CA12, ATP13A5, C1QTNF3-AMACR, SEMA3C, EPHX2, MAF, TMEM40, CES1P1, KRTDAP, NUPR1, KRT9, GJA1, TMEM154, GPLD1, ABCA4, ANKRD62, CYP1A1, MPP7, MIR224, NDRG4, LIG4, RAET1L,
RDH12, MUC15, NIPAL2, PNLIPRP3, SPINK5, SDCBP2, ZNF420, SC5D, ZNF750, KLF3-AS1, FLG, LY6G6C, BLNK, TMPRSS11A, NCF2, WFDC12, SPRR2F, CD36, RSAD2, IRAG2, GBP6, GLRX, AADACL2, RPTN, SDR9C7,
SPINK7, ACP3, CMKLR2, PALMD, FLG2, SNORA70F, PLD1, GBP2, EGLN3, PLA2G2A, GPD1L, GRAMD1C, KDM7A, HCFC2, RORA, FABP5P3, MGLL, SLC60A1, EEA1, TPRG1, SPRR2A, CPEB2, ADH7, CLEC2B, CERS4,
SBSN, LIPM, KAT2B, ADGRF4, TMEM63C, SPTLC3, CSRP2, SPRR1A, AMTN, ZNF354A, BCL6, SGPP2
